methylprednisolone-6785
Homo sapiens, Harmonizome dataset CMAP Signatures of Differentially Expressed Genes for Small Molecules

Set type: small molecule perturbation
Association: gene-small molecule associations by differential expression of gene following small molecule perturbation
Measurement: gene expression by microarray

Increased expression (96):
- A4GNT (alpha-1,4-N-acetylglucosaminyltransferase)
- ACP3 (acid phosphatase 3)
- ADAM22 (ADAM metallopeptidase domain 22)
- ALOXE3 (arachidonate epidermal lipoxygenase 3)
- APOM (apolipoprotein M)
- ARTN (artemin)
- ATP2B4 (ATPase plasma membrane Ca2+ transporting 4)
- BAAT (bile acid-CoA:amino acid N-acyltransferase)
- BCL2L2 (BCL2 like 2)
- CCL5 (C-C motif chemokine ligand 5)
- CD6 (CD6 molecule)
- CDKN2A (cyclin dependent kinase inhibitor 2A)
- CEL (carboxyl ester lipase)
- CEP164 (centrosomal protein 164)
- CFLAR (CASP8 and FADD like apoptosis regulator)
- CHAC1 (ChaC glutathione specific gamma-glutamylcyclotransferase 1)
- CHKB (choline kinase beta)
- CHRNB2 (cholinergic receptor nicotinic beta 2 subunit)
- CYP27A1 (cytochrome P450 family 27 subfamily A member 1)
- DAPK2 (death associated protein kinase 2)
- DCTN1 (dynactin subunit 1)
- DNAJB12 (DnaJ heat shock protein family (Hsp40) member B12)
- DOK1 (docking protein 1)
- EFNA3 (ephrin A3)
- EIF4G2 (eukaryotic translation initiation factor 4 gamma 2)
- ELOVL2 (ELOVL fatty acid elongase 2)
- ETV5 (ETS variant transcription factor 5)
- FCMR (Fc mu receptor)
- FLOT1 (flotillin 1)
- GDPD5 (glycerophosphodiester phosphodiesterase domain containing 5)
- GK (glycerol kinase)
- GNAO1 (G protein subunit alpha o1)
- GRIK5 (glutamate ionotropic receptor kainate type subunit 5)
- GRM1 (glutamate metabotropic receptor 1)
- H1-4 (H1.4 linker histone, cluster member)
- HECW1 (HECT, C2 and WW domain containing E3 ubiquitin protein ligase 1)
- HFE (homeostatic iron regulator)
- HIPK2 (homeodomain interacting protein kinase 2)
- HP (haptoglobin)
- HPX (hemopexin)
- HYI (hydroxypyruvate isomerase (putative))
- KAZALD1 (Kazal type serine peptidase inhibitor domain 1)
- KCNJ15 (potassium inwardly rectifying channel subfamily J member 15)
- KCNJ5 (potassium inwardly rectifying channel subfamily J member 5)
- KRT6B (keratin 6B)
- LOX (lysyl oxidase)
- MDM2 (MDM2 proto-oncogene)
- MMP19 (matrix metallopeptidase 19)
- MORN1 (MORN repeat containing 1)
- MPP3 (MAGUK p55 scaffold protein 3)
- MYL4 (myosin light chain 4)
- MYOC (myocilin)
- NAALAD2 (N-acetylated alpha-linked acidic dipeptidase 2)
- NEUROD1 (neuronal differentiation 1)
- ODAD2 (outer dynein arm docking complex subunit 2)
- PCDHA9 (protocadherin alpha 9)
- PDPN (podoplanin)
- PKNOX2 (PBX/knotted 1 homeobox 2)
- PLA2G2A (phospholipase A2 group IIA)
- PLCH1 (phospholipase C eta 1)
- PMS2P2 (PMS1 homolog 2, mismatch repair system component pseudogene 2)
- PSD3 (pleckstrin and Sec7 domain containing 3)
- PTPN11 (protein tyrosine phosphatase non-receptor type 11)
- PTPRCAP (protein tyrosine phosphatase receptor type C associated protein)
- PTPRS (protein tyrosine phosphatase receptor type S)
- RGS10 (regulator of G protein signaling 10)
- RIN1 (Ras and Rab interactor 1)
- RREB1 (ras responsive element binding protein 1)
- RTEL1 (regulator of telomere elongation helicase 1)
- SEMA4G (semaphorin 4G)
- SERHL2 (serine hydrolase like 2)
- SHOX2 (SHOX homeobox 2)
- SIPA1 (signal-induced proliferation-associated 1)
- SIRT5 (sirtuin 5)
- SIX3 (SIX homeobox 3)
- SLC17A7 (solute carrier family 17 member 7)
- SPAG11A (sperm associated antigen 11A)
- SPAG8 (sperm associated antigen 8)
- SPDEF (SAM pointed domain containing ETS transcription factor)
- STAG3L4 (STAG3 cohesin complex component like 4 (pseudogene))
- TAL1 (TAL bHLH transcription factor 1, erythroid differentiation factor)
- TCP11L1 (t-complex 11 like 1)
- TGM2 (transglutaminase 2)
- TJP3 (tight junction protein 3)
- TMEM47 (transmembrane protein 47)
- TMEM63A (transmembrane protein 63A)
- TPMT (thiopurine S-methyltransferase)
- TRIM29 (tripartite motif containing 29)
- TSC2 (TSC complex subunit 2)
- TUT1 (terminal uridylyl transferase 1, U6 snRNA-specific)
- UPK3B (uroplakin 3B)
- WDR1 (WD repeat domain 1)
- ZMIZ2 (zinc finger MIZ-type containing 2)
- ZNF197 (zinc finger protein 197)
- ZNF277 (zinc finger protein 277)
- ZNF783 (zinc finger protein 783)

Decreased expression (99):
- AAR2 (AAR2 splicing factor)
- ACYP2 (acylphosphatase 2)
- ANXA2P3 (annexin A2 pseudogene 3)
- ARC (activity regulated cytoskeleton associated protein)
- ATP8B2 (ATPase phospholipid transporting 8B2)
- BCL11B (BCL11 transcription factor B)
- BICRA (BRD4 interacting chromatin remodeling complex associated protein)
- BPGM (bisphosphoglycerate mutase)
- C19orf73 (chromosome 19 open reading frame 73)
- C1orf115 (chromosome 1 open reading frame 115)
- CBR4 (carbonyl reductase 4)
- CBX8 (chromobox 8)
- CD79B (CD79b molecule)
- CEP97 (centrosomal protein 97)
- CHPF (chondroitin polymerizing factor)
- CHST11 (carbohydrate sulfotransferase 11)
- CHST7 (carbohydrate sulfotransferase 7)
- CIDEC (cell death inducing DFFA like effector c)
- CILK1 (ciliogenesis associated kinase 1)
- CLSTN2 (calsyntenin 2)
- CNKSR1 (connector enhancer of kinase suppressor of Ras 1)
- CRABP1 (cellular retinoic acid binding protein 1)
- CRYBB2P1 (crystallin beta B2 pseudogene 1)
- CRYBG3 (crystallin beta-gamma domain containing 3)
- CYP20A1 (cytochrome P450 family 20 subfamily A member 1)
- ELAVL3 (ELAV like RNA binding protein 3)
- FAAP24 (FA core complex associated protein 24)
- FAM131A (family with sequence similarity 131 member A)
- FAM30A (family with sequence similarity 30 member A)
- FBXL2 (F-box and leucine rich repeat protein 2)
- FIP1L1 (factor interacting with PAPOLA and CPSF1)
- FOSL1 (FOS like 1, AP-1 transcription factor subunit)
- FZD2 (frizzled class receptor 2)
- GNG4 (G protein subunit gamma 4)
- H2AC16 (H2A clustered histone 16)
- IFT140 (intraflagellar transport 140)
- IMPDH1 (inosine monophosphate dehydrogenase 1)
- IRF9 (interferon regulatory factor 9)
- ISG15 (ISG15 ubiquitin like modifier)
- ITGA2 (integrin subunit alpha 2)
- KYAT1 (kynurenine aminotransferase 1)
- LHPP (phospholysine phosphohistidine inorganic pyrophosphate phosphatase)
- LOC257152
- LYPD3 (LY6/PLAUR domain containing 3)
- MBTD1 (mbt domain containing 1)
- MED9 (mediator complex subunit 9)
- MICAL1 (microtubule associated monooxygenase, calponin and LIM domain containing 1)
- MICAL3 (microtubule associated monooxygenase, calponin and LIM domain containing 3)
- MINDY3 (MINDY lysine 48 deubiquitinase 3)
- MINPP1 (multiple inositol-polyphosphate phosphatase 1)
- MON1B (MON1 vesicular trafficking associated B)
- MRPL46 (mitochondrial ribosomal protein L46)
- MTERF1 (mitochondrial transcription termination factor 1)
- MTERF4 (mitochondrial transcription termination factor 4)
- NFKBIB (NFKB inhibitor beta)
- NNAT (neuronatin)
- OVGP1 (oviductal glycoprotein 1)
- PADI1 (peptidyl arginine deiminase 1)
- PCDH12 (protocadherin 12)
- PICK1 (protein interacting with PRKCA 1)
- PLA2G10 (phospholipase A2 group X)
- PLA2G4C (phospholipase A2 group IVC)
- PLCB3 (phospholipase C beta 3)
- PLEKHO1 (pleckstrin homology domain containing O1)
- PTOV1 (PTOV1 extended AT-hook containing adaptor protein)
- RABL6 (RAB, member RAS oncogene family like 6)
- RASAL1 (RAS protein activator like 1)
- RCOR3 (REST corepressor 3)
- RFNG (RFNG O-fucosylpeptide 3-beta-N-acetylglucosaminyltransferase)
- SCN1B (sodium voltage-gated channel beta subunit 1)
- SEMA4A (semaphorin 4A)
- SERPINE2 (serpin family E member 2)
- SLC36A1 (solute carrier family 36 member 1)
- SLC38A12 (solute carrier family 38 member 12)
- SLC68A1 (solute carrier family 68 member 1)
- SOX3 (SRY-box transcription factor 3)
- SYCP2 (synaptonemal complex protein 2)
- TCHH (trichohyalin)
- THBS3 (thrombospondin 3)
- TICAM1 (TIR domain containing adaptor molecule 1)
- TMC7 (transmembrane channel like 7)
- TMEM53 (transmembrane protein 53)
- TRAIP (TRAF interacting protein)
- TRAPPC2 (trafficking protein particle complex subunit 2)
- TUBA3C (tubulin alpha 3c)
- USB1 (U6 snRNA biogenesis phosphodiesterase 1)
- USP27X (ubiquitin specific peptidase 27 X-linked)
- USP5 (ubiquitin specific peptidase 5)
- WARS2 (tryptophanyl tRNA synthetase 2, mitochondrial)
- WDR76 (WD repeat domain 76)
- YEATS2 (YEATS domain containing 2)
- ZBTB48 (zinc finger and BTB domain containing 48)
- ZC3H3 (zinc finger CCCH-type containing 3)
- ZCWPW1 (zinc finger CW-type and PWWP domain containing 1)
- ZFP69B (ZFP69 zinc finger protein B)
- ZIC1 (Zic family zinc finger 1)
- ZNF227 (zinc finger protein 227)
- ZNF250 (zinc finger protein 250)
- ZNF266 (zinc finger protein 266)
